Organism: Homo sapiens
Source: Harmonizome dataset LINCS L1000 CMAP CRISPR Knockout Consensus Signatures
Set type: gene perturbation
Association: gene-gene associations by differential expression of gene A following perturbation of gene B
Measurement: gene expression by L1000 assay

Increased expression (248):
FIS1, XIC, HSPB1, SSBP2, DNAJA3, FKBP11, STXBP2, NEAT1, NFATC3, HERPUD1, IFI27, HSPA1A, SOX4, SLC30A1, CRYBG1, AMIGO2, VEGFA, WASHC4, TCTA, PEG10, GULP1, XPO7, LYST, IFI44L, MAMLD1,
ADIRF, ARHGEF12, SCGB1D2, VAMP1, ASNS, CCNG2, ARL4A, MID1IP1, AHNAK, SERINC5, IRS2, PLEKHA5, ALOX5AP, SLC25A37, PNISR, DAPK1, JCHAIN, KRT7, SERPINB2, CXCL13, STAT6, TGM2, MPPED2, MXI1, MKNK2,
SPON2, POU2AF1, CHAC1, NOTCH2NLA, OGT, VAMP8, GOLM1, HMGCS1, CSRP3, NPIPA1, ACSL1, IPO13, CST6, MT1E, HSPB8, XAF1, SPINK1, TNFSF10, RAB9A, IKBKE, PDGFC, TNS3, DUSP5, CPM, MT1X,
PKD1P1, GALNT7, CALCOCO1, IGF2R, SCD5, TNFAIP2, KAT2B, CRYAB, HMOX1, MME, DEPP1, CSAD, AKAP8, TAX1BP1, ZNF83, RBM47, MTMR3, FOXO1, ALOX5, TRIM22, LAT2, ENTREP1, TPSAB1, RND3, GREM1,
PMEPA1, ZNF117, HMBOX1, CAPN2, MZB1, TTN, DNAJB2, APLP2, OFD1, ALAS2, PHLDA2, SEC62, LRIG1, LGALS3, ISCU, PTK2B, PAN2, GPRC5A, PILRB, YBX3, CLCN3, FN1, BMP2K, GADD45A, C1orf56,
TAOK3, HBP1, MIR22HG, WASL, CCNA1, AHSP, STK38, ENTPD4, UQCR11, CUX1, LEF1, KDM5A, BSG, KRT6A, LBH, BIK, RIN2, PTN, CREB3L2, SSX1, DDIT3, MARF1, RHOBTB3, STK26, PLAAT3,
INPP4B, PPM1A, KCNJ2, PPP4R3A, AZU1, GMPR, EZR, MAF, ABL1, CPA3, SLC34A2, MT1M, ARID4B, AKAP9, RIOK3, SLC7A5, ALDH5A1, CTSA, UBE2H, GABARAPL1, SECISBP2L, ENC1, TTC17, MX1, IL1B,
PDZK1IP1, NSUN5P1, GNA11, MLPH, RAPGEF2, SH3BGRL, MITF, MINK1, DNAJB9, HOPX, TBX3, SMARCC2, FAXDC2, CEACAM6, ACADVL, SLC2A5, LUM, RSRP1, SLC4A1, MYBPC1, ISG15, ARGLU1, MS4A3, PMP22, DPP4,
TBL1X, ANKRD10, PKD2, CACNA1A, EPB42, WNK1, CERS4, PGGHG, MEIS2, DSE, AIM2, MICAL1, S100A11, BCL2L1, QSOX1, DDX17, SMAD7, GATAD1, GAREM1, SETD5, IRF8, DEPTOR, PTPN13, JARID2, ABCG2,
ITGA3, MTMR11, MT1G, CHN1, STX16, HSPA6, CXCL10, PCSK5, TNNC2, HECTD4, ZFC3H1, SLC35D1, SLC2A1, UBA1, ELOB, DOCK9, CFD, PLXND1, APOC2, OPHN1, MTCL1, NPIPB3, UBR2

Decreased expression (250):
HS2ST1, GSTM3, MAP7, TFF1, BIRC5, MLF1, RCN2, CXCL14, F2RL1, STAT3, HBB, RUVBL1, PRKACB, ALDOA, RPS4Y1, POLR2I, IFRD2, NPTX2, NRN1, GCA, GGH, GMDS, RARRES1, GNAS, POLG2,
FAR2, VNN1, CPVL, TRIP13, IDH2, TMEM14A, RNASEH2A, RPA3, MAP2K6, MARCKSL1, UGT2B28, POLE2, LYZ, DLGAP5, SORBS3, DNASE1L3, PAFAH1B3, HYAL1, ADO, EMP2, AURKB, CD200, DHCR7, FABP4, DCPS,
NTS, PTDSS1, ASH2L, FKBP5, LGALS13, GPX3, MUC2, SLC25A15, CHEK2, AQP3, F2R, DDHD2, NQO2, ODC1, KIF15, DLK1, ITM2A, CXCL1, CXADR, LGALS4, DCTPP1, ESD, PITPNC1, ITGAE, SLC27A2,
GEMIN2, ARL3, COL9A3, TMSB15A, CRELD2, KIF1B, GPM6A, FAM171A1, PTGS2, NHS, PIMREG, GBP1, B3GNT1, ACKR3, MYBL2, OLFM1, TSPAN4, RAD51, CD36, TMEM50B, GPC3, VBP1, UCHL3, SPC25, ACAT2,
CYFIP2, HIGD1A, KYNU, PCP4, OIP5, BDH1, ID1, ICAM3, MMP10, NPY1R, CLCA1, ILK, CEP15, IRX5, CLNS1A, TSEN34, THAP12, CPS1, DACH1, MMP9, CCNA2, CD8A, KIF20A, SDC2, CD2,
CLEC2B, ZDHHC14, HLTF, C1QBP, IFITM3, MGAM, FST, CACNA2D2, CARHSP1, DSCC1, AKR1C2, IFITM1, ARMCX6, MAD2L1, PCCA, DCXR, RTN1, WFDC2, SIVA1, CDCA3, HSPA2, AGPAT5, GINS2, RAD54B, TMEM38B,
NMU, EPYC, PRKRA, CNPY3, AKR7A2, FCER1A, SORBS1, ACOT7, NT5DC2, DNAJC12, NDC80, ASPH, RGS10, PAK1, CSNK2B, GPX2, IFT52, BZW1, IL1RAP, SPARC, CBR3, POLA2, AKR1C3, APMAP, DDB2,
CYBRD1, NARS2, MIS18A, STOML2, EIF3I, LEFTY1, ELP4, NME7, VANGL1, TDP1, CD300A, NQO1, AGBL5, SPON1, THYN1, PSMB3, GLUL, TUBA1A, NUDT21, FHOD1, CCR5, NETO2, CEL, HOXB6, CSTPP1,
ALCAM, SDHAF1, CAMTA1, PIGK, A2M, CLTB, ELOVL2, JPT2, S100P, ATP6V0B, ACD, UGT2B15, CPNE3, LRRC49, PRAME, RPS6KA1, SHOX2, ADCY3, SNRPB, SIGIRR, TBC1D16, CSPG5, CDCA4, FOSB, CCNE2,
ADH1C, SELENOW, GLO1, FABP1, PLA2G2A, CRYZ, APLP1, CXCL12, NUP93, PCOLCE, PIP, COPS4, FCGBP, ETFB, ANXA6, CRLF1, KYAT3, ERG28, HAT1, CCNE1, FZD6, MAP3K5, MSLN, SNRNP25, COMP

Gene set: CLDN11
claudin 11. This gene encodes a member of the claudin family. Claudins are integral membrane proteins and components of tight junction strands. Tight junction strands serve as a physical barrier to prevent solutes and water from passing freely through the paracellular space between epithelial or endothelial cell sheets, and also play critical roles in maintaining cell polarity and signal transductions. The protein encoded by this gene is a major component of central nervous system (CNS) myelin and plays an important role in regulating proliferation and migration of oligodendrocytes. Mouse studies showed that the gene deficiency results in deafness and loss of the Sertoli cell epithelial phenotype in the testis. This protein is a tight junction protein at the human blood-testis barrier (BTB), and the BTB disruption is related to a dysfunction of this gene. Alternatively spliced transcript variants encoding different isoforms have been identified.[provided by RefSeq, Aug 2010] (NCBI Entrez Gene Database, 5010)
Link: https://ncbi.nlm.nih.gov/gene/5010
